Organism: Homo sapiens
Source: Harmonizome dataset Tahoe Therapeutics Tahoe 100M Perturbation Atlas
Set type: drug perturbation
Association: gene-drug perturbation associations by differential expression of gene following drug perturbation
Measurement: gene expression by RNA-seq

Increased expression (100):
- LDHA (lactate dehydrogenase A)
- SPARC (secreted protein acidic and cysteine rich)
- GAPDH (glyceraldehyde-3-phosphate dehydrogenase)
- MYH9 (myosin heavy chain 9)
- VEGFA (vascular endothelial growth factor A)
- HLA-B (major histocompatibility complex, class I, B)
- ENO1 (enolase 1)
- PABPC1 (poly(A) binding protein cytoplasmic 1)
- NDRG1 (N-myc downstream regulated 1)
- PCBP2 (poly(rC) binding protein 2)
- SERPINE1 (serpin family E member 1)
- B2M (beta-2-microglobulin)
- UBA6 (ubiquitin like modifier activating enzyme 6)
- PKM (pyruvate kinase M1/2)
- UGCG (UDP-glucose ceramide glucosyltransferase)
- PLOD2 (procollagen-lysine,2-oxoglutarate 5-dioxygenase 2)
- P4HA1 (prolyl 4-hydroxylase subunit alpha 1)
- VIM (vimentin)
- ZNF292 (zinc finger protein 292)
- SFTPA2 (surfactant protein A2)
- HSP90B1 (heat shock protein 90 beta family member 1)
- PGK1 (phosphoglycerate kinase 1)
- FN1 (fibronectin 1)
- CALR (calreticulin)
- TXNIP (thioredoxin interacting protein)
- PDE10A (phosphodiesterase 10A)
- EEF2 (eukaryotic translation elongation factor 2)
- APLP2 (amyloid beta precursor like protein 2)
- GOLGA4 (golgin A4)
- ARRDC3 (arrestin domain containing 3)
- TENT5A (terminal nucleotidyltransferase 5A)
- RBPJ (recombination signal binding protein for immunoglobulin kappa J region)
- HELZ (helicase with zinc finger)
- LOC112694756 (uncharaterized LOC112694756)
- MYOF (myoferlin)
- FTH1 (ferritin heavy chain 1)
- OGA (O-GlcNAcase)
- HLA-A (major histocompatibility complex, class I, A)
- TSC22D2 (TSC22 domain family member 2)
- EDIL3 (EGF like and discoidin domains 3)
- HNRNPA1 (heterogeneous nuclear ribonucleoprotein A1)
- YBX1 (Y-box binding protein 1)
- P4HB (prolyl 4-hydroxylase subunit beta)
- RPS4X (ribosomal protein S4 X-linked)
- ERO1A (endoplasmic reticulum oxidoreductase 1 alpha)
- ESYT2 (extended synaptotagmin 2)
- MARCKS (myristoylated alanine rich protein kinase C substrate)
- FLNB (filamin B)
- MSN (moesin)
- KMT2E (lysine methyltransferase 2E (inactive))
- MATR3 (matrin 3)
- ZMIZ1 (zinc finger MIZ-type containing 1)
- NPM1 (nucleophosmin 1)
- EEF1A1 (eukaryotic translation elongation factor 1 alpha 1)
- TMSB10 (thymosin beta 10)
- PFKFB4 (6-phosphofructo-2-kinase/fructose-2,6-biphosphatase 4)
- ANXA2 (annexin A2)
- BNIP3 (BCL2 interacting protein 3)
- TGFBI (transforming growth factor beta induced)
- IFITM3 (interferon induced transmembrane protein 3)
- ATP13A3 (ATPase 13A3)
- CCNL1 (cyclin L1)
- PTMA (prothymosin alpha)
- EIF2AK2 (eukaryotic translation initiation factor 2 alpha kinase 2)
- CDK19 (cyclin dependent kinase 19)
- MXI1 (MAX interactor 1, dimerization protein)
- GBE1 (1,4-alpha-glucan branching enzyme 1)
- NPEPPS (aminopeptidase puromycin sensitive)
- PHLDA1 (pleckstrin homology like domain family A member 1)
- CANX (calnexin)
- FHIP1A (FHF complex subunit HOOK interacting protein 1A)
- PDIA3 (protein disulfide isomerase family A member 3)
- ZFP36L1 (ZFP36 like 1 zinc finger CCCH-type)
- EEF1G (eukaryotic translation elongation factor 1 gamma)
- SLC2A3 (solute carrier family 2 member 3)
- USP37 (ubiquitin specific peptidase 37)
- RBM39 (RNA binding motif protein 39)
- SPAG9 (sperm associated antigen 9)
- SPTBN1 (spectrin beta, non-erythrocytic 1)
- KDM2A (lysine demethylase 2A)
- RBCK1 (RANBP2-type and C3HC4-type zinc finger containing 1)
- FLNA (filamin A)
- NUCKS1 (nuclear casein kinase and cyclin dependent kinase substrate 1)
- PDIA6 (protein disulfide isomerase family A member 6)
- SLC2A1 (solute carrier family 2 member 1)
- SOX9 (SRY-box transcription factor 9)
- DEPP1 (DEPP autophagy regulator 1)
- PRELID2 (PRELI domain containing 2)
- PIK3C2A (phosphatidylinositol-4-phosphate 3-kinase catalytic subunit type 2 alpha)
- OPTN (optineurin)
- WAC (WW domain containing adaptor with coiled-coil)
- BRD2 (bromodomain containing 2)
- EGR1 (early growth response 1)
- S100A9 (S100 calcium binding protein A9)
- POTEF (POTE ankyrin domain family member F)
- TAGLN2 (transgelin 2)
- SEPTIN7 (septin 7)
- BCLAF1 (BCL2 associated transcription factor 1)
- MLLT10 (MLLT10 histone lysine methyltransferase DOT1L cofactor)
- RAB6A (RAB6A, member RAS oncogene family)

Decreased expression (100):
- AKAP12 (A-kinase anchoring protein 12)
- GLIS3 (GLIS family zinc finger 3)
- HSP90AA1 (heat shock protein 90 alpha family class A member 1)
- FRMD4A (FERM domain containing 4A)
- HMGA2 (high mobility group AT-hook 2)
- VCL (vinculin)
- PAPPA (pappalysin 1)
- ZBTB38 (zinc finger and BTB domain containing 38)
- HSPA5 (heat shock protein family A (Hsp70) member 5)
- TPT1 (tumor protein, translationally-controlled 1)
- NABP1 (nucleic acid binding protein 1)
- IER3 (immediate early response 3)
- HSPA1A (heat shock protein family A (Hsp70) member 1A)
- BICC1 (BicC family RNA binding protein 1)
- CDH13 (cadherin 13)
- TMEM132D (transmembrane protein 132D)
- HSPH1 (heat shock protein family H (Hsp110) member 1)
- INHBA (inhibin subunit beta A)
- RAI14 (retinoic acid induced 14)
- ADAM12 (ADAM metallopeptidase domain 12)
- ITGA2 (integrin subunit alpha 2)
- NAMPT (nicotinamide phosphoribosyltransferase)
- DIAPH2 (diaphanous related formin 2)
- INTS6 (integrator complex subunit 6)
- SIPA1L1 (signal induced proliferation associated 1 like 1)
- KYNU (kynureninase)
- EXT1 (exostosin glycosyltransferase 1)
- ABCA1 (ATP binding cassette subfamily A member 1)
- CXCL8 (C-X-C motif chemokine ligand 8)
- ZMYND8 (zinc finger MYND-type containing 8)
- IQCJ-SCHIP1 (IQCJ-SCHIP1 readthrough)
- P4HA2 (prolyl 4-hydroxylase subunit alpha 2)
- ZEB1 (zinc finger E-box binding homeobox 1)
- MAGI2 (membrane associated guanylate kinase, WW and PDZ domain containing 2)
- CD44 (CD44 molecule (IN blood group))
- PTPRK (protein tyrosine phosphatase receptor type K)
- SLC38A2 (solute carrier family 38 member 2)
- IMMP2L (inner mitochondrial membrane peptidase subunit 2)
- ABI3BP (ABI family member 3 binding protein)
- LHFPL2 (LHFPL tetraspan subfamily member 2)
- PALLD (palladin, cytoskeletal associated protein)
- SLC4A7 (solute carrier family 4 member 7)
- HDAC9 (histone deacetylase 9)
- EGFR (epidermal growth factor receptor)
- MAML2 (mastermind like transcriptional coactivator 2)
- TLE4 (TLE family member 4, transcriptional corepressor)
- ACSL4 (acyl-CoA synthetase long chain family member 4)
- DNAJA1 (DnaJ heat shock protein family (Hsp40) member A1)
- HSPA8 (heat shock protein family A (Hsp70) member 8)
- SLC38A1 (solute carrier family 38 member 1)
- EFNA5 (ephrin A5)
- ZSWIM6 (zinc finger SWIM-type containing 6)
- DNAJB1 (DnaJ heat shock protein family (Hsp40) member B1)
- CLIC4 (CLIC family member 4)
- CASK (calcium/calmodulin dependent serine protein kinase)
- MT2A (metallothionein 2A)
- GPC6 (glypican 6)
- HMOX1 (heme oxygenase 1)
- TNS3 (tensin 3)
- LPP (LIM domain containing preferred translocation partner in lipoma)
- ATP2B1 (ATPase plasma membrane Ca2+ transporting 1)
- GNB1 (G protein subunit beta 1)
- PRKG1 (protein kinase cGMP-dependent 1)
- ABL2 (ABL proto-oncogene 2, non-receptor tyrosine kinase)
- FBXO11 (F-box protein 11)
- PALM2AKAP2 (PALM2 and AKAP2 fusion)
- OSMR (oncostatin M receptor)
- ZBTB20 (zinc finger and BTB domain containing 20)
- SOX5 (SRY-box transcription factor 5)
- TNNC1 (troponin C1, slow skeletal and cardiac type)
- PHF3 (PHD finger protein 3)
- FRMPD4 (FERM and PDZ domain containing 4)
- IGF2R (insulin like growth factor 2 receptor)
- GDF15 (growth differentiation factor 15)
- GREM1 (gremlin 1, DAN family BMP antagonist)
- ARFGAP3 (ARF GTPase activating protein 3)
- KLHL5 (kelch like family member 5)
- TFPI (tissue factor pathway inhibitor)
- ADAMTS12 (ADAM metallopeptidase with thrombospondin type 1 motif 12)
- RABGEF1 (RAB guanine nucleotide exchange factor 1)
- BCAR3 (BCAR3 adaptor protein, NSP family member)
- ARHGAP5 (Rho GTPase activating protein 5)
- WFDC10B (WAP four-disulfide core domain 10B)
- ATG7 (autophagy related 7)
- STXBP5 (syntaxin binding protein 5)
- NRP1 (neuropilin 1)
- RNF213 (ring finger protein 213)
- IL6 (interleukin 6)
- UBE2E2 (ubiquitin conjugating enzyme E2 E2)
- DNER (delta/notch like EGF repeat containing)
- CEP112 (centrosomal protein 112)
- ZC3H12C (zinc finger CCCH-type containing 12C)
- NCOA7 (nuclear receptor coactivator 7)
- IL1RAPL1 (interleukin 1 receptor accessory protein like 1)
- STK17A (serine/threonine kinase 17a)
- FUT8 (fucosyltransferase 8)
- RPL37A (ribosomal protein L37a)
- CDK12 (cyclin dependent kinase 12)
- ZNF217 (zinc finger protein 217)
- ANKLE2 (ankyrin repeat and LEM domain containing 2)

Gene set: Infigratinib_SNU-423
Infigratinib perturbation in SNU-423 cell line (Tahoe Therapeutics)
